Gene list: Gender-related Gene Module From Cerebral Cortex PMID18849986
Species: Mus musculus
Database: Enrichr library HDSigDB Mouse 2021
Study: PMID:18849986
Set type: gene signatures collected for Huntington's disease research
Resource: https://www.hdinhd.org/

Genes (11):
Ddx3x, Ddx3y, Eif1ax, Kdm5c, Kdm5d, Pcdh11x, Plcxd1, Pudp, Usp9x, Usp9y, Xist
